Toxoplasma gondii_human_foreskin fibroblasts_GDS4569_microbe:209
Homo sapiens, Enrichr library Microbe Perturbations from GEO

Study: GDS4569
Set type: genes differentially expressed after infection
Resource: http://www.ncbi.nlm.nih.gov/geo/

Up-regulated or higher (280):
ACAT2, ACKR3, ACLY, AGPAT5, AK4, AKR1B1, ALDOA, ANPEP, ATP1B1, ATP1B3, ATP2A2, BATF3, BIRC2, BIRC3, BNIP3, BNIP3L, BPNT2, BTG1, BTG3, BZW1, C1GALT1C1, C1QTNF1, CA12, CALR, CANX,
CCL11, CCL2, CCL20, CD44, CD47, CD55, CD59, CDKN1A, CFL1, CH25H, CHST15, CHSY1, CKAP4, CKS2, CNIH1, COL6A2, COL7A1, COTL1, CRELD2, CSRP1, CTSL, CUL4B, CXCL1, CXCL2, CXCL3,
CXCL5, CXCL6, CXCL8, CYCS, DBI, DDX41, DEK, DNAJB9, DNMT1, DUSP5, EGR1, EGR2, EIF4A1, EIF5A, EMP2, ENO1, ENO2, EREG, ERH, ERO1A, FABP5, FAM162A, FBL, FGF2, FKBP1A,
GAPDH, GBE1, GFPT2, GNG11, GOLT1B, GPI, GRPEL1, GSTO1, GYS1, H2AC19, H2AZ1, H2BC12, H3P6, HAPLN1, HAS2, HK1, HLA-A, HLA-C, HLA-J, HMGB1, HMGN2, HNRNPA2B1, HNRNPAB, HOMER1, HPRT1,
HSP90AA1, HSP90B1, HSPA5, HSPA8, HSPD1, HSPE1, HYOU1, ICAM1, IER3, IL13RA2, IL1B, IL6, IMP3, INSIG1, INSIG2, KPNA2, KPNB1, LDHA, LIF, LIMA1, LOC100505584, LPXN, LRIG1, LRRC17, LRRFIP1,
LXN, MAFF, MAN2A1, MANF, MAP2K1, MARCKSL1, MCM2, MCM3, MCM7, MIF, MIR1244-3, MMP1, MMP3, MORC4, MSN, MT1E, MT1F, MT1G, MT1H, MT1HL1, MT1M, MT1X, MT2A, MTHFD2, MYDGF,
NAMPT, NDRG1, NECTIN3, NETO2, NFE2L1, NFIL3, NFKBIA, NME1, NT5E, NUCLEOLIN, ODC1, OSMR, P4HA1, P4HA2, P4HB, PACSIN2, PAICS, PCLAF, PCNA, PDIA3, PDIA6, PFKFB3, PFKP, PFN1, PGAM1,
PGK1, PGM1, PHLDA1, PHLDA2, PKM, PLAT, PLOD2, PLP2, PMAIP1, PNP, PNRC1, POLR2H, PPIA, PPIB, PPIF, PRDX1, PRDX4, PRMT1, PRPS2, PRRX1, PSMD14, PSMD2, PTGES, PTGES3, PTGS2,
PTMA, RAB13, RAN, RAP1B, RCAN1, RGS4, RPN1, RRM2, SAT1, SCD, SEC61G, SELENOT, SEPHS1, SERPINB2, SERPINB4, SERPINE1, SERPINE2, SETP4, SLBP, SLC16A3, SLC20A1, SLC22A4, SLC2A6, SLC30A1, SLC39A14,
SLC39A8, SLC43A3, SLC5A3, SLCO2A1, SLIT2, SNRPB, SOCS2, SOD2, SPHK1, SRSF2, STC1, STEAP1, SV2A, TAC1, TCEAL9, TENT5A, TFPI2, TFRC, TIMP1, TLCD3A, TM4SF1, TMEM158, TMEM45A, TMEM97, TMSB10,
TMX1, TNC, TNFAIP3, TNFAIP6, TNFAIP8, TNIP1, TPI1, TRIM28, TSPAN13, TUBA1A, TUBA1B, TUBA1C, TUBB, TUBB2A, TUBB2B, TUBB3, TUBB4B, TUBB6, TYMS, UAP1, UBB, UBE2S, UCP2, UFD1, VCP,
VDAC1, VEGFA, VKORC1, WFS1, XYLT1

Down-regulated or lower (320):
ACAN ACAT1 ACKR4 ACTR10 ACVR1 ADD3 ADGRA2 ADH5 ADM AEBP1 AHNAK AKAP12 ALDH1A1 AMOTL2 ANGPTL2 ANXA11 ANXA2 ANXA2P2 ANXA4 AP2M1 ARID5B ARL6IP5 ARMCX6 ASAH1 ATF4
ATP5F1A ATP5F1E ATP5PB BAG2 BGN C1R C1S CAMK2N1 CAMLG CAP2 CAPN2 CAV1 CCN2 CCNG1 CCNI CD164 CD248 CD63 CD81 CD99 CDC25B CDC42EP3 CDKN1B CEBPB CEMIP
CITED2 CNN2 CNN3 COL15A1 COL1A1 COL1A2 COL5A1 COL6A3 COLEC12 COPB1 CPZ CRABP2 CRYAB CSDE1 CST3 CTSA CTSB CTSH CTSK CUTA CXCL12 DAAM2 DAB2 DCN DDIT3
DHRS3 DKK1 DPYSL2 DRAM1 DSTN DYNC1I2 DYNLL1 EEF1A1 EEF1G EEF2 EFEMP1 EGFL6 EHD3 EIF3E EIF3F EIF3H EIF3L EIF4A2 EMP1 ENPP2 EPAS1 EPS8 ESD ETHE1 F2R
FAM21D FAM8A1 FBLN1 FBLN2 FBLN5 FBN1 FBN2 FERMT2 FHL1 FHL2 FKBP9 FLNA FMOD FN1 FOXF2 FTH1 FTL FZD2 FZD7 GABARAP GARS1 GAS1 GAS6 GJA1 GLT8D2
GPNMB GPX1 GPX4 GRAMD2B GREM1 GRN GSN HEG1 HEXB HSPB1 HTRA1 IARS1 IDH1 IFI16 IFITM1 IFITM2 IFITM3 IGF2 IGFBP3 IGFBP6 IGFBP7 IRF9 IRS2 ISCU ITM2B
KLF4 KLHDC2 KRT19 LAMB1 LAMB2 LAMC1 LAPTM4A LGALS3 LUM MAB21L1 MEST MFAP2 MFAP4 MFGE8 MFSD1 MGP MKNK2 MMP2 MORF4L1 MTCL1 MXRA5 MXRA7 MXRA8 MYL9 MYLK
MYOF NACA NARS2 NDFIP1 NDUFB1 NME1-NME2 NOP53 NPC2 NQO1 NR2F2 NSMAF OLFML3 OSBPL9 OSR2 OXTR PABPC3 PALLD PAMR1 PCDHGA9 PCOLCE PDGFRA PDGFRB PDLIM1 PDLIM2 PERP
PFDN5 PHB2 PPA1 PPIC PPP3CA PRSS12 PRSS23 PSAP PSG5 PTGIS PTK7 PTPN13 PTPRK PTX3 PXDC1 RCAN2 REV3L REXO2 RHOBTB3 RLIM RND3 RPL10A RPL11 RPL12 RPL13
RPL13A RPL13AP6 RPL14 RPL15 RPL17 RPL19 RPL21 RPL23 RPL23A RPL24 RPL27 RPL3 RPL30 RPL31 RPL32 RPL34 RPL36 RPL36A RPL4 RPL5 RPL7A RPL9 RPS12 RPS15 RPS15A
RPS16 RPS17 RPS18 RPS20 RPS24 RPS25 RPS27L RPS29 RPS4X RPS4Y1 RPS6KA2 RPS8 RTN4 S100A10 S100A4 S100A6 SARS1 SCP2 SCPEP1 SEC31A SERPINF1 SERPING1 SERPINH1 SH3BGRL SLC25A6
SLC2A10 SLC35E2B SLC38A1 SLC38A2 SMPDL3A SNHG32 SNX3 SOCS5 SPARC SPOCK1 SPON2 STOM TAGLN TCEA1 TCEAL4 TGFBI THBS1 THBS2 TIMP3 TKT TMEM14A TMEM59 TNS3 TOMM7 TPM1
TPM2 TPT1 TRAM2 TRIOBP TSPAN4 TXNIP UBC UQCRB VAT1 VCL VIM WARS1 WASHC2C WASHC5 WNT2 XPOT YWHAB ZCCHC24 ZFP36L2 ZMAT3
